UCHL1
Homo sapiens, CM4AI KOLF21J CRISPRi Gene Perturbation Atlas, Harmonizome

Up-regulated genes (230):
A3GALT2 AADACL3 ACE2 ADAM20 ADGRL4 ADRA1B ADRA2A AFG2B ANKRD61 ARGLU1 ARHGAP33 ARHGAP6 ARID3C ART4 AWAT1 BATF BEAN1 BTLA C10orf105 C1D CACNB4 CAPN9 CCDC9 CD300A CDKN2A
CDRT15 CFAP90 CHTOP CIMIP4 CLCF1 CLDN6 COL17A1 CPNE4 CRIP1 CSTB CTAGE9 CYP2D6 CYP2J2 DCAF4L1 DCTPP1 DLK1 DMRTC1B DRC5 DYNLT5 EEF1AKMT3 ELP3 ERVV-1 ERVV-2 ETV3L EYA4
FAIM FAM131C FAM171B FAM78A FIMP1 FLI1 FRAT1 FUT6 GAL3ST2 GCNA GCSAM GDF9 GH2 GHRHR GJA4 GLYAT GOLGA8Q GOT1L1 GPR179 GUCY2D H2BW1 H2BW2 H4C12 HELLS HEXA
IDO2 IL32 IL40 IL5RA IRX4 ISX ITGBL1 ITPKA KCNA7 KCNH3 KCTD10 KLF2 KLF9 KLHDC2 KLK4 KLRF1 LAMA3 LHX2 LOC112694756 LONRF2 LY6K METTL21C MGAM2 MLN MORC1
MORF4L1 MS4A4E MS4A6E MSANTD4 MUC20 MYL6B MYLK2 NANOS2 NDUFS4 NEU4 NFS1 NFYB NGB NR1H4 NRN1 NXPE2 OAF OLIG2 OR4D1 OR51L1 OR56A1 OR56B1 ORAI2 OXGR1 PADI4
PAQR3 PAX3 PCDH9 PCDHB12 PCDHB6 PCDHGA7 PDE6A PLA2G12B PLA2G4E PLAAT4 PNLIPRP2 PPP1CB PPP1R3G PRB2 PRH2 PRR29 PRSS41 PRTN3 PSCA PSMB5 PSORS1C1 PTGFR PTMS PWWP2A QNG1
RAB29 RCAN2 RCE1 REM1 RGPD3 RGS21 RLN3 RNF39 RP2 RPL41 RPS9 RPUSD2 RRAD RSRP1 RTL9 RWDD1 RXFP2 SCFD2 SCNN1G SCRT1 SELENOW SERPINB8 SET SFTPD SHBG
SIGLEC1 SIGLEC11 SLC15A4 SLC23A1 SLC24A2 SLC26A9 SLC2A5 SLC35D3 SLC35F6 SLC36A3 SMKR1 SNX24 SNX8 SPDYC SPHKAP SPMIP7 STRC SUN3 SVOP TAC1 TAS2R30 TBR1 TBX5 TDRD9 TERB1
TEX53 TLE6 TLE7 TMEM18 TMEM88 TMOD4 TMPRSS3 TMPRSS4 TNNI1 TNNI3 TRAPPC5 TRDN TREH TRPM1 TSSK4 TTC29 TUBA4B TULP4 UBQLNL VAMP5 VXN WDR87 WDR93 WIF1 WNK4
WSB2 ZAN ZNF22 ZNF705A ZSCAN9
